# MAPK6

Organism: Homo sapiens
Source: Harmonizome dataset LINCS L1000 CMAP CRISPR Knockout Consensus Signatures
Set type: gene perturbation
Association: gene-gene associations by differential expression of gene A following perturbation of gene B
Measurement: gene expression by L1000 assay

mitogen-activated protein kinase 6. The protein encoded by this gene is a member of the Ser/Thr protein kinase family, and is most closely related to mitogen-activated protein kinases (MAP kinases). MAP kinases also known as extracellular signal-regulated kinases (ERKs), are activated through protein phosphorylation cascades and act as integration points for multiple biochemical signals. This kinase is localized in the nucleus, and has been reported to be activated in fibroblasts upon treatment with serum or phorbol esters. [provided by RefSeq, Jul 2008] (NCBI Entrez Gene Database, 5597)

Increased expression (250):
GAPDH, MMP7, ISG15, PLIN2, APOD, ALOX5, MET, SERPINA3, RNASE1, AMIGO2, IFIT1, CYP4B1, AREG, EREG, SEMA4C, CAV2, LIMCH1, DCLK1, IFI44L, DLK1, XIC, S100A8, CX3CR1, TACSTD2, ACSL1,
ADGRF5, HOPX, MX1, QPCT, TIMP1, KRT19, A2M, SOX9, CD163, SORBS2, COMT, VAMP8, SGCB, CTSH, ARHGAP29, NNMT, MGLL, NOTCH2NLA, FNBP1, APBB2, PLK2, LMO2, DKK1, COL9A3, MMP2,
PLAAT3, FABP7, PLBD1, CRYBG1, ATXN1, ERBB2, COLEC12, CYB5R2, TNFAIP6, IFI6, HTATIP2, PCSK6, TYROBP, LGALS3, KRT23, TGM2, CCL2, FPR1, LSM5, CST6, OAS2, DNAJA3, ALOX5AP, IER5, LY6E,
CYP1B1, MAOB, NPTX2, CADM1, MNDA, SOX11, INPP4B, TFPI2, ST3GAL5, SLC6A14, CHI3L2, RTN2, SERPINA1, INHBB, FCGR3B, KCNJ16, VTCN1, IFI27, BIRC2, GNAS, FN1, NDP, TUBB2A, ITGAM, EFNA1,
ZMYM2, EPCAM, PDE4A, NMU, MITF, MCOLN1, ADGRG6, EGR2, FLRT3, SLC5A6, CHST12, EPS8, GPC4, NFE2L3, UBE3C, TAP1, CP, HLA-DQA1, NUCB2, LDB3, FUCA1, YME1L1, PEG3, PLAAT1, HLA-C,
ARHGDIB, CNIH4, ANXA1, SCGB1D2, CFI, HOMER1, SCGB2A2, EEF1A2, UBR4, CD36, PTN, MAFB, KRT18, VPS72, OXTR, KCNS3, CHST15, DES, LAPTM5, IFIH1, MS4A4A, TMED5, TRIB3, ADGRE5, IRAK1,
SETD5, MSRB1, DNAJC12, SSPN, CPD, TNS3, CXCL10, RTL8C, CPB1, VCL, FGR, CEP15, CTNNAL1, DACH1, C3AR1, VSIG4, S100A9, TUBB2B, MXRA7, STK39, C3, PTPRE, MX2, SNX10, DHRS2,
ARL6IP5, CLDN10, PSMB8, OAS1, FGF13, GATA3, RAMP1, MCUR1, GPR137B, VAMP5, DLG5, TMEM131L, FAM13A, REEP5, NIBAN1, FSTL1, AQP1, LRP4, HSPA1A, CAV1, CEBPB, LUM, MYBPC1, OAS3, TCFL5,
POLR1D, LTF, STC1, DENND2D, ARID4A, ZCCHC24, RSAD2, SDC3, IL1R1, SEC62, CRABP2, ASXL2, ZDHHC7, TNFRSF1B, HAMP, TENT5A, OBSL1, CD74, IFIT3, STX4, SAT1, ZNF43, TAPBP, GDF15, ECHDC3,
RXRA, RBPJ, NBEA, THBS4, WDTC1, LDOC1, MTF2, SLC2A6, SFTPB, MGP, ENC1, KIF14, SORT1, TRAPPC4, RNASE3, SERPINA5, FAM50A, TIMM8B, SLC11A1, HLA-B, PDGFRA, MYO1B, BAG2, ITGB6, SCUBE2

Decreased expression (250):
SUB1, NDRG1, CDC20, EXT1, AKR1B10, TFF3, CA2, FABP1, NPR3, UFM1, EIF2S3, HMGB2, SKIC8, UBR7, PITX1, LGALS4, CALB1, ADM, ADAMDEC1, NHERF1, UGT2B28, CASP2, CD1E, SMC1A, PIR,
PCK1, FABP5, HSD11B2, CIAPIN1, CEACAM5, HACD2, ABHD4, NQO1, EPHX2, MUC16, MMP12, DSG3, AOC1, HNRNPL, CDH17, CCL19, XPNPEP2, SLC7A9, C1QBP, CALML4, MMP9, H1-0, POLE2, TFF1, TUBB6,
MEP1A, UBE2J1, CNPY3, ATP2A3, ACOT7, CD2, GCLC, SPRR1A, H2AC6, MUC2, UBE3B, RAI14, NRCAM, CYP4F3, TPBG, TFDP1, H1-10, FGFBP1, RPIA, GCH1, CLTB, RPS4Y1, FCER1A, HOOK2, BANK1,
DMTF1, ROBO1, PIGB, ADNP2, BMP2, IMPA1, UBE2N, ASCL1, HNRNPA3, SPRR1B, FCGBP, DIO1, MEN1, DCK, PGAP2, DDIT4, ENPP2, VIL1, UXT, GZMA, CLINT1, PRKCQ, H2AZ2, CCDC68, TPM4,
ARGLU1, CA11, H1-2, LGALS2, SLC25A32, IFRD2, COTL1, CLEC10A, PPIB, CXCL12, ARTN, PRKACB, HNRNPA0, PDE1A, ALDOB, MYO15B, TARDBP, LMNB1, ZNF185, SI, PYROXD1, KRT6A, BMP6, H3-3B, MFF,
FUT6, CLCA1, BNIP2, ETS1, GMDS, ITK, SLC19A2, WEE1, TBXA2R, SRSF6, CPS1, GCA, PCK2, IL2RG, GSDMB, TGM1, ACKR3, E2F2, GPA33, MOAP1, DEPTOR, FUT3, GAS6, TCF21, CCNA1,
FOXF1, LTB, SPATS2, SLC22A8, APOM, GCK, SLC7A5, CCDC47, TNFRSF25, VEGFA, CD177, PRPF39, PTPRCAP, BDKRB1, TNFSF4, SLC35D1, CHMP1B, WDR43, LXN, WT1, DACT1, ZCCHC10, PDZK1, PIP5K1B, DERL1,
CD8A, C7, G3BP1, PLXNA2, IDH3A, MEIS1, COG7, CCNF, FZD5, PPIP5K2, CCN2, HNRNPH1, AEBP1, GFPT2, CYP4F2, TRA2A, ESR1, ADAM28, TERF1, DPYS, NUDT21, IPO5, NFE2L2, AKAP8, SERINC5,
ITM2C, BUB3, NAT1, NFIL3, KRT16, CD3G, PPP4R3A, EYA2, NUCKS1, MAT2B, GREM1, MRPS10, RNMT, ISG20, AP1M2, TMEM14A, PPBP, MRPS27, ARPP19, YEATS4, DNASE1L3, DHDDS, P2RX5, INSM1, VAV3,
CHGB, OPA1, CLASRP, OGFOD1, PALLD, IKBKE, RIOK3, DDHD2, ARFIP2, ETS2, SERPINB5, A1CF, SPRY2, CRK, RHCG, EAF2, NTS, PELI2, CDKN1B, GUCA2A, HERPUD1, FERMT1, ETFA, LIMK2, MMUT

Link: https://ncbi.nlm.nih.gov/gene/5597
